CPC019 A375 6H-geldanamycin-10.0
Homo sapiens, Enrichr library LINCS L1000 Chem Pert

Set type: genes differentially expressed after treatment with a drug or compound
Resource: https://clue.io/

Up-regulated or higher (83):
- MNAT1 (MNAT1 component of CDK activating kinase)
- IARS1 (isoleucyl-tRNA synthetase 1)
- CHST5 (carbohydrate sulfotransferase 5)
- UTP25 (UTP25 small subunit processome component)
- ASCL1 (achaete-scute family bHLH transcription factor 1)
- RPA2 (replication protein A2)
- THAP11 (THAP domain containing 11)
- FRS3 (fibroblast growth factor receptor substrate 3)
- ASRGL1 (asparaginase and isoaspartyl peptidase 1)
- APEH (acylaminoacyl-peptide hydrolase)
- HCG4B (HLA complex group 4B)
- ATP1B2 (ATPase Na+/K+ transporting subunit beta 2)
- AKAP8L (A-kinase anchoring protein 8 like)
- ADGRB1 (adhesion G protein-coupled receptor B1)
- DSG2 (desmoglein 2)
- DICER1 (dicer 1, ribonuclease III)
- GID8 (GID complex subunit 8 homolog)
- IGHM (immunoglobulin heavy constant mu)
- AMZ2 (archaelysin family metallopeptidase 2)
- CIB2 (calcium and integrin binding family member 2)
- CCDC144A (coiled-coil domain containing 144A)
- C1orf56 (chromosome 1 open reading frame 56)
- CAPRIN2 (caprin family member 2)
- CCL25 (C-C motif chemokine ligand 25)
- BUB1 (BUB1 mitotic checkpoint serine/threonine kinase)
- C6orf62 (chromosome 6 open reading frame 62)
- EPAS1 (endothelial PAS domain protein 1)
- CFAP410 (cilia and flagella associated protein 410)
- CENPC (centromere protein C)
- TMEM258 (transmembrane protein 258)
- ARTN (artemin)
- ZNF586 (zinc finger protein 586)
- PHGDH (phosphoglycerate dehydrogenase)
- ARHGAP35 (Rho GTPase activating protein 35)
- DUSP26 (dual specificity phosphatase 26)
- ENSA (endosulfine alpha)
- GADD45A (growth arrest and DNA damage inducible alpha)
- ERGIC3 (ERGIC and golgi 3)
- TPM1 (tropomyosin 1)
- DNAJC9 (DnaJ heat shock protein family (Hsp40) member C9)
- CPNE6 (copine 6)
- ADCY2 (adenylate cyclase 2)
- CEP97 (centrosomal protein 97)
- RITA1 (RBPJ interacting and tubulin associated 1)
- EPN2 (epsin 2)
- MELK (maternal embryonic leucine zipper kinase)
- ANGPT1 (angiopoietin 1)
- POLD4 (DNA polymerase delta 4, accessory subunit)
- LOXL1 (lysyl oxidase like 1)
- EHD1 (EH domain containing 1)
- POLG2 (DNA polymerase gamma 2, accessory subunit)
- CEP135 (centrosomal protein 135)
- PRB1 (proline rich protein BstNI subfamily 1)
- AKAP9 (A-kinase anchoring protein 9)
- CLEC16A (C-type lectin domain containing 16A)
- ALDOB (aldolase, fructose-bisphosphate B)
- UBE2L6 (ubiquitin conjugating enzyme E2 L6)
- HSPH1 (heat shock protein family H (Hsp110) member 1)
- CDHR1 (cadherin related family member 1)
- CRTAP (cartilage associated protein)
- ATP6V1E1 (ATPase H+ transporting V1 subunit E1)
- CPOX (coproporphyrinogen oxidase)
- BSPRY (B-box and SPRY domain containing)
- NREP (neuronal regeneration related protein)
- AURKA (aurora kinase A)
- APOL5 (apolipoprotein L5)
- ABHD5 (abhydrolase domain containing 5, lysophosphatidic acid acyltransferase)
- CNTN1 (contactin 1)
- MAPKAPK5-AS1 (MAPKAPK5 antisense RNA 1)
- C5 (complement C5)
- HSP90B1 (heat shock protein 90 beta family member 1)
- AMT (aminomethyltransferase)
- DBNDD1 (dysbindin domain containing 1)
- ACP1 (acid phosphatase 1)
- DTL (denticleless E3 ubiquitin protein ligase adapter)
- ACTN2 (actinin alpha 2)
- GDI2 (GDP dissociation inhibitor 2)
- MPC2 (mitochondrial pyruvate carrier 2)
- OSER1 (oxidative stress responsive serine rich 1)
- PTK2B (protein tyrosine kinase 2 beta)
- BATF (basic leucine zipper ATF-like transcription factor)
- AMACR (alpha-methylacyl-CoA racemase)
- PLS1 (plastin 1)

Down-regulated or lower (57):
PPP1R7, ERG28, CCDC81, BBS4, COPS7B, RAC2, APPBP2, POU4F3, LETM1, CARMIL1, NPAS2, BRINP3, AMDHD2, IKBKE, TP53BP1, NRF1, CMKLR1, BTBD3, CTNNAL1, CPNE3, GP2, ACSBG1, CTAGE11P, CDK10, ATP2B1,
KAZALD1, BCKDHB, AP1M2, SBSPON, NSUN6, CNIH1, GCLC, PRUNE1, KLF9, COPS8, GALNT10, TMCO1, DPP3, SYNRG, ARHGEF18, H2BC8, ADAMTS7, BDH2, TEAD3, ACAD8, POP4, CDC25B, EBLN2, CALU, IL6ST,
TSPAN3, ADM, MPP3, ECPAS, ASB8, EBP, ECEL1
